Organism: Homo sapiens
Source: Enrichr library LINCS L1000 Chem Pert Consensus Sigs
Set type: genes differentially expressed after treatment with a drug or compound
Resource: https://maayanlab.cloud/sigcom-lincs/#/Download

Up-regulated or higher (246):
ABCC4 ACTR10 ADAMDEC1 ADD3 ADH5 ADIRF ADM AIM2 ANGPT2 ANKRD46 ATP1A3 BAX BBOX1 BTG3 C2CD5 CA12 CA2 CALCRL CALHM2 CALML3 CAVIN3 CCL17 CCL18 CCL22 CCN2
CCNE2 CD200 CD27 CD40 CD52 CD79A CD79B CDH5 CEMIP CFH CGRRF1 CHI3L1 CKLF CLDND1 CLEC2B CNIH1 CNN3 COPS4 CRYZ CRYZL1 CST1 CSTA CX3CL1 CXCL10 CXCL11
CXCL12 CXCL13 CXCL14 CXCL9 DAXX DCPH1 DCTPP1 DCUN1D1 DIPK1A DKK1 DLD DNAJA3 DNAJB9 DSG3 EAF2 EBI3 ECI2 EEF1E1 EHD3 EIF1AY EIF2S1 EMP1 EMX2 ENPP2 ENTPD1
EPS8 EVI2A FABP1 FADD FAM162A FGFR1 FLT1 FRG1 FRZB FUT8 FXYD2 GABARAPL2 GADD45B GBP1 GBP2 GEMIN2 GIMAP4 GIMAP6 GJA1 GLRX3 GMFB GMFG GMNN GNG11 GPNMB
GRB7 GSTO1 GZMA HEY1 HILPDA HLA-DOB HLA-DPA1 HLA-DRA HMOX1 HOXB7 HOXC6 HPGD HSPA13 ID1 ID3 IFI27 IFI44 IFI44L IFIT1 IFIT3 IGFBP4 INA ITGAE IVL JCHAIN
KRT13 KRT14 KRT17 KRT5 KRT6B LDB2 LGALS2 LIMA1 LIPA LPAR1 LRP4 LSM1 LTB LY6E LY86 LY96 LYPD3 LYRM4 MAP2K6 MAX MED28 MEF2C MET MFAP2 MME
MMP1 MMP12 MMP9 MNAT1 MRPL39 MRPS28 MRPS7 MT1H MTERF3 NEDD9 NEFM NETO2 NNMT NPRL2 NRN1 NT5E PAK1 PAPSS2 PAX5 PDE4B PDGFD PFDN4 PGAM1 PGF PLEKHF2
PLK1 POLE2 PPP1R16B PPP2R3C PQBP1 PSMA3 PSMA5 PTGDS PTGER4 PVALB RAB33A RAPGEF5 RASSF2 RBBP4 RBX1 RCAN2 RCN2 RGCC RGS1 RGS2 RHCG RRAS2 S100A2 S100A7 S1PR1
SCGB2A2 SELE SERPINB5 SERPINI1 SFN SGCE SGK1 SLAMF7 SLC1A1 SLIT3 SNAP25 SP140 SPINK5 SPRR1A SPRR1B SPRR2B SRGN STEAP1B STK17A STMN2 STOM STOML2 SWAP70 SYT1 TAF9
TFPI TGFBR2 THBD THY1 TIMM17B TIMM9 TIMP3 TM2D3 TMEM176B TMEM70 TMEM9B TOX TP63 TRAPPC3 TRIM22 TXNDC15 UCK2 VCAM1 VSNL1 ZG16 ZNHIT3

Down-regulated or lower (243):
ABHD11, ACSL1, ADARB1, ADCY2, ADCY7, ADGRA3, ADIPOQ, AEBP1, AHNAK2, AHSG, AK1, ALB, AMMECR1, AMT, ANKRD11, ANXA3, APOA2, AR, ARPC1B, ASPN, ASS1, AZGP1, BAZ2B, BCAP31, BLVRB,
BSCL2, C5AR1, CASP10, CCL20, CCN3, CCNA1, CCNO, CD302, CD36, CDC20, CDK5RAP3, CDS1, CEBPB, CEBPZ, CES1, CHAC1, CHD7, CLDN3, CLGN, CLMN, CNNM3, COBL, COL4A5, COQ8A, CPD,
CPM, CPS1, CRISP3, CRYBG3, CSGALNACT1, CSRP1, CTSC, CUX2, CYP1A2, CYP51A1, DAPK1, DCT, DEPTOR, DHCR7, DLK1, DNMT3B, DPYSL3, EEF2, EFHC1, ELANE, ENC1, EPB41L4B, EPCAM, EREG, ERMP1,
ESRP1, EXPH5, F3, FAM117A, FCN1, FHL1, FMO2, FNDC3B, FOLR1, FZD5, G0S2, G6PD, GABRE, GABRP, GALNT3, GCLC, GFPT1, GFPT2, GLS, GNAS, GOLGA8A, GOLGA8H, GPM6B, GPRC5B, GPX3,
GREB1, HACD1, HAUS2, HDLBP, HLA-DQA1, HNRNPH1, HOOK2, HSD17B6, HUWE1, IDH1, INAVA, IQGAP2, IRAK1, IRS2, KANK2, KDELR3, KDM5A, KIF20A, KLK11, LAPTM4B, LCN2, LGR5, LONP1, LPIN1, LRIG1,
LSR, LYN, LZTS3, MAGEA12, MAGEA3, MAGEA6, MAN1C1, MATN2, MBP, MICAL1, MLPH, MLXIP, MOCOS, MPO, MPPED2, MUC16, MXRA7, MYC, MYO5C, NAMPT, NBPF10, NCAM1, NDFIP1, NISCH, NKX2-1,
NMU, NOTCH2NLA, NPIPB3, NSUN5, OAT, OGDH, PAN2, PDZK1IP1, PFKFB3, PGC, PHKA1, PHYH, PILRB, PLAAT1, PLAC8, PLEKHB1, PLIN1, PLOD2, PNRC1, POR, PPM1H, PPOX, PRKCZ, PROM1, PRR11,
PRTN3, PRUNE2, PUF60, PYGB, RAD21, RBP4, RBPMS, REC8, RHOBTB3, RIPK2, RNF130, RNPEP, RPL10, RRAGD, RRBP1, SERPINB2, SETD6, SFRP1, SLC16A6, SLC39A4, SLC44A4, SMC1A, SORBS1, SORL1, SPAG1,
SPAG6, SPG11, SRPRA, STC1, STK26, STUB1, STXBP2, SULT1A1, SVIL, TARP, TBL1X, TCF7, TCIRG1, TENT5A, TF, TGFBI, THBS4, TKT, TM7SF2, TMC5, TMEM158, TMEM164, TMEM231, TMSB15A, TNFAIP3,
TP53, TPTE, TREM1, TRIM44, TTC3, TXNIP, UCP2, UNC13B, UST, VEGFA, VLDLR, VPS51, VTCN1, WLS, YBX3, ZNF160, ZNF331, ZNF721

Gene set: Protoporphyrin-Ix
